Organism: Mus musculus (genes given as human orthologs)
Source: ChEA3 benchmark signatures
Content: genes that go up after a single transcription factor is knocked out, knocked down or overexpressed (GEO study)

Genes (329):
A2M, ABCA7, ABCC8, ABHD3, ACOT1, ACP5, ACSL6, ACSS2, ADM, ADRB2, ADSS1, AFG1L, ALDH6A1, ALDOC, ALOX12B, AMPD3, ANXA2, ANXA5, ANXA8, AOC3, AP1M2, APAF1, APOC1, APPL2, AQP3,
ARAP2, ARHGEF16, ARRDC4, ASZ1, ATG10, ATP12A, ATP6V0A4, AURKC, BHLHE40, BNIP3, BNIP3L, BSG, BTG1, BTG2, CADM4, CALD1, CALML4, CASP6, CASP8, CBLN1, CCDC88A, CCNG1, CCNG2, CCPG1, CD302,
CD55, CD81, CD9, CDC50B, CDCP1, CDKN1A, CDKN2A, CELF2, CELSR1, CGREF1, CIB2, CLDN4, CLDN6, CLDN7, CLN6, CLPB, CLYBL, COPZ2, COQ8A, COX6B2, CPN1, CRABP1, CRABP2, CRB3, CREBRF,
CREG1, CRIP1, CRIPTO, CRLF1, CRLF2, CRTAC1, CRYAB, CRYM, CSTB, CTBS, CTSC, CTSH, CYBA, CYFIP2, CYP2S1, DAPK2, DAZL, DCXR, DDIT4, DDIT4L, DHRS7, DNER, DRC3, DSC2, DSP,
DYNLT3, EDEM2, EFHD1, EGLN1, ELF3, ELOVL2, ELOVL7, ENPP5, EPCAM, EPHX1, ERCC5, ESRP1, F5, FABP3, FAH, FBXO2, FGG, FGGY, FKBP4, FLNB, FOS, FRS3, FUT9, FXYD5, GAA,
GAD1, GAS5, GAS6, GASK1B, GCH1, GGT1, GM2A, GNG12, GPA33, GPX2, GPX3, GREB1, GSN, GSTK1, GUCA1A, GYG1, HACD4, HACL1, HEXA, HJURP, HMGN3, HORMAD1, HOXC13, HPCAL1, HPN,
HSPA4L, HSPB2, HTRA1, IER3, IGDCC4, IGF2R, IGFBP2, IGFBP4, IL10RB, IRF6, IRF8, ITIH5, ITM2A, KCNK1, KDELR3, KIT, KLF4, KLHL13, KLK1, KRT18, KRT19, KRT7, KRT8, LAD1, LAMA1,
LAMB3, LDHC, LGR6, LNX1, LOXL2, LPIN1, LRRIQ4, LY6H, MACROD1, MAL2, MALAT1, MAPK13, MARVELD2, MATN3, MFGE8, MGARP, MISP, MLF1, MLXIPL, MME, MMP2, MOXD1, MT1A, MT2A, MYBL1,
MYH3, MYL2, MYL4, NAXE, NDRG1, NDRG2, NECTIN4, NPL, NR3C1, OCLN, P4HA1, P4HA2, PACSIN1, PADI2, PADI3, PARM1, PDCD4, PDCL, PDE8A, PDHA2, PDK4, PDLIM4, PECAM1, PERP, PFKL,
PGA5, PGM2, PHLDA3, PLA2G12B, PLA2G4A, PLAAT3, PLEK2, PLEKHA2, PLEKHH1, PLK2, PLOD2, PLS1, PLXDC1, PM20D1, PMAIP1, PNLIPRP2, PON3, PPP3CC, PRKCB, PRPH, PSAP, PTGS2, PTPN14, PTPRVP, PYGL,
PZP, QPCT, RAB17, RAB25, RB1, RBP1, RDH11, RETREG1, RGCC, RGS10, RHBDD1, RIPPLY3, RNASE4, RNF128, RNPEP, RTKN, S100A11, S100A13, S100A6, SAPCD1, SCML2, SDC4, SDCBP2, SELENBP1, SERPINB5,
SERPINE2, SGCE, SLC12A6, SLC16A3, SLC1A1, SLC22A7, SLC25A23, SLC2A1, SLC2A3, SLC39A11, SLC40A1, SLC44A3, SLC4A7, SLC60A1, SLC66A3, SMC1B, SNORD47, SORD, SPAG1, SPECC1, ST14, ST8SIA1, STAG3, STARD8, STRA8,
SUSD4, SYCP3, TAF7L, TBC1D8, TCL1A, TEK, TES, TGM2, TJP3, TM6SF1, TMED3, TMEM45B, TMLHE, TMPRSS13, TMTC4, TNFSF9, TRAPPC6A, TRIM29, TSPAN13, TSTD1, TXNIP, USP26, VEGFD, VOPP1, VWF,
WFDC2, WIF1, WNT6, ZDHHC2

Experiment: ARID3A KD MOUSE GSE56853 CREEDSID GENE 1337 UP
